# Meticrane

Organism: Homo sapiens
Source: Enrichr library LINCS L1000 Chem Pert Consensus Sigs
Set type: genes differentially expressed after treatment with a drug or compound
Resource: https://maayanlab.cloud/sigcom-lincs/#/Download

Up-regulated or higher (243):
ACAP2, ACSL1, ACSM3, AGL, AGR2, ANKRD28, ANO1, ANXA10, APBB2, APMAP, APOA2, APOBEC3B, ARG1, ARHGEF10, ARHGEF7, ATP8A1, BANK1, BANP, C2CD5, C9, CA12, CAPRIN2, CAV1, CCNG2, CD320,
CD38, CDC25B, CDH1, CENPU, CHEK2, CHST15, CIT, CLU, COCH, CPB1, CRABP1, CSRP2, CXCL14, CXCL5, CYBA, CYP1B1, DCT, DDX60, DKK1, DLK1, DLX5, DNAJC12, DNMBP, DNMT3B, DPYSL2,
DUSP5, E2F2, ECT2, EFHD1, EMP3, ENTPD4, EPCAM, EPS8, ESR1, EXOSC10, FBN2, FKBP11, GABRP, GALNT1, GALNT3, GATA3, GDF15, GEM, GLA, GNG11, GNLY, GPM6B, GRB14, GRIA2, HAT1,
HERC5, HERC6, HEY1, HLA-DQA1, HMGN3, HNRNPH2, HOMER2, HPGD, ICAM2, ID1, ID3, ID4, IFI27, IFI44L, IFI6, IFIT1, IGF1, IGFBP4, ISG15, ITGB1BP1, JAG1, JAG2, JCHAIN, KCNJ15, KLRK1,
KMO, KRAS, KRT14, KRT19, KRT5, L1TD1, LAMB1, LAMP5, LEPR, LGALS1, LIPT1, LLGL2, LRRC17, LY6E, MAD1L1, MAP4K3, MAPK13, MATN2, MCTP1, MCUR1, MDK, MET, MID1, MLPH, MMP7,
MRTFB, MSX1, MTCL1, MTERF3, MYBL1, MYBPC1, MYCL, MYH2, NAMPT, NETO2, NID2, NOTCH2NLA, NPY1R, NR2F1, NT5DC2, NTRK2, NUP85, OAS1, OLFM1, OLFM4, OSBPL8, OSR2, PAK1IP1, PARN, PAX5,
PCCA, PDGFRL, PEG10, PFN2, PHTF2, PI3, PIKFYVE, PLEKHA5, PLK1, PLPP2, PLXNC1, POLG2, POLR3G, POU2AF1, PPP1R1A, PRPF4, PTCH1, PTEN, RAB38, RAB40B, RAB8A, RAP2A, RBBP8, RDH14, RELN,
RFC5, RHOB, RND3, RRAS2, RRBP1, RXRA, SCGB1D2, SCGB2A2, SCN3A, SEMA4C, SERTAD3, SH3BGR, SHB, SIRT3, SLC16A6, SLC39A6, SLPI, SLURP1, SMAD1, SMURF2, SNCAIP, SPC25, SPEN, SPG7, SPINK1,
SRD5A1, SRPX, SSH1, SYNE2, SYT1, TACSTD2, TBL1X, TBX3, TCIM, TCL1A, TFF1, TFPI2, THBD, TIMM9, TKTL1, TLE1, TMEM131, TMEM267, TMX4, TNFRSF21, TPBG, TPD52, TPST2, TRIM37, TRRAP,
TSC22D1, TSPAN13, TTC3, TTC39A, TTN, TUBGCP3, TXNDC15, TYR, TYRP1, UBQLN2, UCHL1, UPF3A, UPK1A, UPP1, VRK1, WASHC4, ZFP36L1, ZNF586

Down-regulated or lower (244):
ABLIM1, ACTA2, ACTG2, ACTR2, ADA2, ADGRG1, ADO, AGPS, AHNAK2, AIF1, AKR1A1, ALCAM, ALDH1A1, ALDH1A3, ANGPT1, ANXA1, AQP3, AQP5, ARF6, ARHGAP32, ARHGDIB, ATP10B, AXL, AZU1, BEX4,
BIK, BPIFA1, C2CD2, CA2, CALM3, CALR, CAMP, CASP10, CASP2, CCDC6, CD14, CD1E, CD2, CD300A, CD4, CD74, CD99, CDC42SE1, CDKN1A, CEACAM5, CEACAM6, CEBPD, CEMIP, CFD, CHI3L1,
CHST1, CIAO3, CLC, CLNS1A, COL10A1, COL9A2, COMP, COPS2, CORO1B, CPE, CPVL, CRISP3, CRK, CST3, CSTA, CTSD, CTSG, CTSS, CXCL10, CXCL8, CXCL9, CYBB, CYTL1, DCN, DCUN1D4,
DDX21, DEFB1, DGKA, DHCR24, DHRS9, DIXDC1, DKK3, DLST, DPYD, DPYSL3, EAPP, EGR2, EIF2S3, EIF4G1, EIF5, ELANE, ELAVL1, EPB41L1, EPN2, ERBB3, ETHE1, F2R, FABP4, FABP7, FCER1G,
FGL2, FILIP1L, FLNB, FPGS, FYB1, GATM, GMDS, GNA14, GNAS, GPATCH8, GPNMB, GREM1, GRN, GSTA1, GSTT1, GYPC, HLA-DRA, HLA-DRB1, HMOX1, HNRNPL, HSP90AA1, HSPH1, IDH2, IFITM3, IFRD2,
IGFBP2, IL17RA, IL18, ITGA10, ITGB2, KCNN4, KCTD12, KLHDC8A, KRT81, LCN2, LGALS2, LITAF, LOX, LTBP2, LYZ, MAB21L2, MAN2B1, METRN, MFAP5, MNDA, MOXD1, MPO, MS4A3, MS4A6A, MSL1,
MSLN, MSRB1, MUC16, MUC4, MXRA5, MYLK, MYRF, NCF2, NCKIPSD, NDFIP1, NDRG1, NKX3-1, NLGN4X, NOX4, NQO2, NR4A2, NUPR1, NYNRIN, ODAM, OSBPL10, OSMR, OXA1L, PDZK1IP1, PEA15, PEG3,
PEX11A, PGAM1, PITX1, PKM, PLAC8, PLIN3, PLN, PRTN3, PRUNE2, PTGES, PTGIS, PXDN, RAB32, RFC2, RGCC, RGS1, RGS10, RHOBTB3, RNASE2, RNASE3, RPIA, RSL24D1, RTN2, S100A8, S100A9,
SCGB1A1, SCRG1, SELENOP, SEMA3A, SEMA3B, SERPINB1, SFTPC, SGK1, SIRPA, SLC25A6, SLC2A5, SLC31A2, SLC7A7, SPATA20, SPTSSA, SST, STAR, STATH, SUCLG2, SV2A, SYNJ2, TBXA2R, TCP1, TENT5A, TIMP3,
TLE5, TMBIM1, TMED3, TMEM123, TMEM47, TNFAIP2, TNFAIP3, TNFSF13, TPD52L1, TREM2, TSC22D2, TSPAN8, TUBA4A, TYROBP, UCP2, VAT1, ZKSCAN1, ZNF281, ZYX
